# Ichthynone

Organism: Homo sapiens
Source: Enrichr library LINCS L1000 Chem Pert Consensus Sigs
Set type: genes differentially expressed after treatment with a drug or compound
Resource: https://maayanlab.cloud/sigcom-lincs/#/Download

Up-regulated or higher (246):
ABCA2, ACAA2, ACTN1, ACTN4, ADM, AGR2, AGRN, AGT, AKR1B1, ALG8, ALOX5AP, ALPL, ANPEP, ARAP2, ARHGAP17, ARL2, ARPP19, ATP13A2, ATP6V1D, ATP9A, AVEN, BBOX1, BIN1, BOP1, CA12,
CA9, CALR, CAP2, CAPG, CAPN15, CAPN3, CARM1, CASP2, CCDC86, CCL20, CCL4, CCR10, CD79B, CD8B, CD96, CDK18, CEACAM6, CEBPA, CHD1L, CHI3L1, CNDP2, CNN3, CNPY3, COL9A3, COXFA4L2,
CRLF1, CRYAB, CSNK1E, CST7, CTSZ, CXCL14, CYFIP2, CYTIP, CYTL1, DAPK3, DBN1, DLC1, DNMT3A, DNPH1, DTX4, DUSP22, EIF2S3, EML3, ENG, ENO2, ENPP2, EPB41L1, EPS8L2, ERBB2, EVA1B,
EXOSC4, FABP3, FBN2, FEZ2, FGFR3, FGFR4, FKBP10, FSTL3, FXYD1, GADD45G, GLS, GNAS, GNLY, GOLIM4, GPC3, GPR171, GRIA2, GSN, GTF2IRD1, GUCY1A1, GYS1, GZMB, HEY1, HK2, HOMER3,
HOXB2, HOXC10, HSPB7, HSPG2, IDO1, IFITM1, IFITM2, IFITM3, IFNG, IFRD2, IKBKE, IL32, IMPA2, KANK1, KIF1C, KLF9, KRT20, LAMP5, LGALS1, LGR5, LIF, LITAF, LOX, LRIG1, LRP5,
LTBP3, MAF, MAG, MALT1, MAN2A1, MAP3K8, MAP7, MBNL2, MBP, MET, MFAP2, MGP, MMP7, MSL1, MTA1, MVP, MYC, MYO10, MYO1E, NDRG1, NDRG2, NES, NFIL3, NKG7, NNMT,
NNT, OBSL1, OGFOD3, P3H3, P4HTM, PA2G4, PACSIN3, PAK1, PBX2, PCP4, PDLIM7, PEG3, PENK, PFKFB3, PFKP, PFN2, PGAM1, PGC, PIM1, PKM, PLAAT3, PLEKHB1, PLIN2, PLOD2, PLP1,
PLXNA2, PMF1, PMP2, POLR2I, PRF1, PRR7, PTGIS, PTMS, PTP4A3, PTPRCAP, PUM3, PXDC1, QPRT, RAP1GAP, RCAN1, RCN1, RELN, RGL1, RGS1, RGS2, RHBDF2, RHOBTB1, RNASE1, RRP7A, S100A8,
S100A9, S100B, SELENBP1, SELENOP, SEMA3B, SERPINE1, SF3A2, SLC11A2, SLC16A1, SLC2A4RG, SLC4A2, SMAD7, SMAGP, SORBS1, SOX9, SPRY2, SRC, ST6GAL1, STK26, STUB1, STX3, SYDE1, TBCB, TBL1X, TCF4,
TCL1A, TEAD4, TF, TGFB1, TGFBI, TGFBR2, TGFBR3, TIAM1, TMEM147, TNC, TNFRSF14, TNNC1, TPM2, TPM4, TSKU, TSPOAP1, UCHL1, UCK2, UGCG, VEGFA, VPS51

Down-regulated or lower (245):
ACSL3, ACVR1B, ADCY1, ADD3, ANKRD49, ANXA10, AOX1, AQP9, ARHGAP29, ASCL1, ASS1, ATF3, ATP6V0B, ATP6V1G1, BAG3, BASP1, BCAS2, BCCIP, BCHE, BCL10, BEX3, BTG2, C6, C7, CASP7,
CAV1, CAV2, CBX1, CCNC, CD302, CD4, CD46, CDH1, CEP70, CES1, CETN2, CFD, CFH, CHAC1, CHCHD7, CHIC2, CHMP5, CILP, CIRBP, CITED2, CLTC, CMTM6, CNTN1, COX6C, CPS1,
CRYBG1, CSRP1, CSTF2T, CTBS, CTH, CYCS, DAP, DAZAP2, DCPH1, DDX3X, DHRS2, DHRS7B, DLD, DMTF1, DMXL2, DNAJA1, DNAJB1, DNAJB6, DNAJB9, DNAJC12, DNAJC6, DSTN, DYNLT3, EHD3, ELOVL4,
ENOPH1, EPN2, ERI2, ERLIN2, ERP44, FAM111A, FAM13B, FBP1, FBXL5, FBXO21, FGL2, FNBP1, FPGT, FZD6, GCH1, GHITM, GNAQ, GOLGA5, GULP1, HAL, HECA, HELLS, HERPUD1, HHEX, HMGCS1,
HMGN5, IDE, IDH1, IER5, IKZF1, IL15, IL1R2, IQCK, IRS2, ISL1, JAG1, KLF4, KLK11, KRAS, KRCC1, LAPTM4A, LONP2, LPIN1, MAFB, MAOA, MARCKS, MBOAT7, MED13L, MEIS1, MFAP3,
MIS12, MNS1, MOAP1, MOCS2, MRPL18, MRPS31, MSLN, MSMB, MSMO1, NANS, NAT1, NBPF10, NDFIP1, NDUFA8, NFIB, NGRN, NMRK1, NMU, NSDHL, NUDT11, NUP50, OARD1, ODC1, ODR4, ORC6,
OSBPL11, OSR2, PALLD, PAN2, PAPSS2, PBK, PBX3, PCTP, PDIA3, PELI1, PID1, PIP, PIR, POLG2, PRKAR2B, PRPF4, PSAP, PSMC2, PTGER4, RAB1A, RAD23B, RDH11, RFC5, RIN2, RMI1,
RMND5A, RNF138, RRM2, RSRP1, RXYLT1, SARAF, SC5D, SCD, SCN3A, SCNN1A, SEC24D, SERINC1, SERINC5, SERP1, SERPINB2, SERPINB5, SESN1, SFPQ, SHTN1, SKP1, SLC31A2, SLC33A1, SLC35E2B, SLC38A2, SLC7A7,
SLCO3A1, SMIM8, SNAI2, SORD, SPA17, SQLE, SRD5A1, SUN1, SYT1, TAGLN2, TBC1D9, TBPL1, TCEAL9, TDP2, TFAP2C, THAP10, TLR4, TM9SF3, TMED2, TMEM106B, TMEM14A, TMEM176B, TNFSF10, TOB1, TOMM20,
TRA2A, TSPYL5, TUFT1, TUT7, TXNL4B, UBE2B, UBR7, UFM1, USP33, VAMP7, VCAN, VNN1, VPS28, WDR47, YPEL5, ZBED8, ZBTB11, ZBTB5, ZFPM2, ZNF207
